Organism: Homo sapiens
Source: Harmonizome dataset Carcinogenome Chemical Perturbation Carcinogenicity Signatures
Set type: small molecule perturbation
Association: gene-small molecule perturbation associations by differential expression of gene following small molecule perturbation
Measurement: gene expression by L1000 assay

Increased expression (34):
- GPER1 (G protein-coupled estrogen receptor 1)
- NUDT9 (nudix hydrolase 9)
- RPL39L (ribosomal protein L39 like)
- MCOLN1 (mucolipin TRP cation channel 1)
- E2F2 (E2F transcription factor 2)
- C2CD2 (C2 calcium dependent domain containing 2)
- PPARG (peroxisome proliferator activated receptor gamma)
- ADGRE5 (adhesion G protein-coupled receptor E5)
- CCL2 (C-C motif chemokine ligand 2)
- P4HTM (prolyl 4-hydroxylase, transmembrane)
- EPHA3 (EPH receptor A3)
- CHN1 (chimerin 1)
- XPNPEP1 (X-prolyl aminopeptidase 1)
- PRR15L (proline rich 15 like)
- HLA-DMA (major histocompatibility complex, class II, DM alpha)
- NOSIP (nitric oxide synthase interacting protein)
- LOC122526780 (uncharacterized LOC122526780)
- CIAO3 (cytosolic iron-sulfur assembly component 3)
- PEX11A (peroxisomal biogenesis factor 11 alpha)
- DNMT3A (DNA methyltransferase 3 alpha)
- IKBKE (inhibitor of nuclear factor kappa B kinase subunit epsilon)
- GSTZ1 (glutathione S-transferase zeta 1)
- TIAM1 (TIAM Rac1 associated GEF 1)
- TCFL5 (transcription factor like 5)
- HLA-DRA (major histocompatibility complex, class II, DR alpha)
- SRC (SRC proto-oncogene, non-receptor tyrosine kinase)
- LPAR2 (lysophosphatidic acid receptor 2)
- PAF1 (PAF1 component of Paf1/RNA polymerase II complex)
- DCUN1D4 (defective in cullin neddylation 1 domain containing 4)
- SYNE2 (spectrin repeat containing nuclear envelope protein 2)
- RRAGA (Ras related GTP binding A)
- UBFD1 (ubiquitin family domain containing 1)
- CCT6B (chaperonin containing TCP1 subunit 6B)
- CEP112 (centrosomal protein 112)

Decreased expression (23):
UBE3C, DNM1L, PECR, DHRS7, OXA1L, SLC35F2, LDHD, HERPUD1, DUSP11, SNX11, ZMIZ1, DERA, IARS2, DNAJB6, TM9SF3, FIS1, CCNB2, STIM1, TLCD3A, NRIP1, MAPK13, SERPINE1, TARBP1

Set: CRCGN013_HEPG2_24H:E15
methyl (z)-2-(dimethylamino)-n-((methylcarbamoyl)oxy)-2-oxoethanimidothioate 5.02 um perturbation at 24 h in HEPG2 (Carcinogenome)
